# CPC015 MCF7 24H-podofilox-10.0

Organism: Homo sapiens
Source: Enrichr library LINCS L1000 Chem Pert
Set type: genes differentially expressed after treatment with a drug or compound
Resource: https://clue.io/

Up-regulated or higher (107):
- CEP104 (centrosomal protein 104)
- FAM234B (family with sequence similarity 234 member B)
- PPARD (peroxisome proliferator activated receptor delta)
- ARHGAP25 (Rho GTPase activating protein 25)
- ELAC2 (elaC ribonuclease Z 2)
- ANKRA2 (ankyrin repeat family A member 2)
- PDE4A (phosphodiesterase 4A)
- PIGF (phosphatidylinositol glycan anchor biosynthesis class F)
- PREP (prolyl endopeptidase)
- PROS1 (protein S)
- ZNF287 (zinc finger protein 287)
- SNTB2 (syntrophin beta 2)
- FGF8 (fibroblast growth factor 8)
- MIR9-1HG (MIR9-1 host gene)
- ADAM17 (ADAM metallopeptidase domain 17)
- UGDH (UDP-glucose 6-dehydrogenase)
- BAHCC1 (BAH domain and coiled-coil containing 1)
- LSM5 (LSM5 homolog, U6 small nuclear RNA and mRNA degradation associated)
- OR2W1 (olfactory receptor family 2 subfamily W member 1)
- LAMP5 (lysosome associated membrane protein 5)
- ARHGEF10 (Rho guanine nucleotide exchange factor 10)
- HTR5A (5-hydroxytryptamine receptor 5A)
- ARF6 (ARF GTPase 6)
- RAC2 (Rac family small GTPase 2)
- ALG12 (ALG12 alpha-1,6-mannosyltransferase)
- AMACR (alpha-methylacyl-CoA racemase)
- ITGB2 (integrin subunit beta 2)
- DYRK1A (dual specificity tyrosine phosphorylation regulated kinase 1A)
- BUB1 (BUB1 mitotic checkpoint serine/threonine kinase)
- AKT1 (AKT serine/threonine kinase 1)
- ERLIN1 (ER lipid raft associated 1)
- CLDN7 (claudin 7)
- ASMTL (acetylserotonin O-methyltransferase like)
- PMS2P5 (PMS1 homolog 2, mismatch repair system component pseudogene 5)
- GPR65 (G protein-coupled receptor 65)
- CCL19 (C-C motif chemokine ligand 19)
- OR7C1 (olfactory receptor family 7 subfamily C member 1)
- AKIRIN2-AS1
- ATG12 (autophagy related 12)
- ZNF443 (zinc finger protein 443)
- KCNF1 (potassium voltage-gated channel modifier subfamily F member 1)
- RPN1 (ribophorin I)
- PLK1 (polo like kinase 1)
- B3GALT2 (beta-1,3-galactosyltransferase 2)
- CCDC170 (coiled-coil domain containing 170)
- FGF5 (fibroblast growth factor 5)
- BAZ2A (bromodomain adjacent to zinc finger domain 2A)
- SH3BP5 (SH3 domain binding protein 5)
- KLK2 (kallikrein related peptidase 2)
- HOMER2 (homer scaffold protein 2)
- EIF2B3 (eukaryotic translation initiation factor 2B subunit gamma)
- BNIP3 (BCL2 interacting protein 3)
- EEF1D (eukaryotic translation elongation factor 1 delta)
- MEAK7 (MTOR associated protein MEAK7)
- FAM153A (family with sequence similarity 153 member A)
- FAM149B1 (family with sequence similarity 149 member B1)
- OGFOD1 (2-oxoglutarate and iron dependent oxygenase domain containing 1)
- OTOF (otoferlin)
- CCL18 (C-C motif chemokine ligand 18)
- DSG2 (desmoglein 2)
- BATF (basic leucine zipper ATF-like transcription factor)
- CHD8 (chromodomain helicase DNA binding protein 8)
- KIF5B (kinesin family member 5B)
- LINC00574 (long independently transcribed non-coding RNA 574)
- CDHR1 (cadherin related family member 1)
- NPR1 (natriuretic peptide receptor 1)
- DNAJC22 (DnaJ heat shock protein family (Hsp40) member C22)
- CARS2 (cysteinyl-tRNA synthetase 2, mitochondrial)
- EPHA3 (EPH receptor A3)
- SPDL1 (spindle apparatus coiled-coil protein 1)
- DKK3 (dickkopf Wnt signaling pathway inhibitor 3)
- ARF4 (ARF GTPase 4)
- FDFT1 (farnesyl-diphosphate farnesyltransferase 1)
- AKR1A1 (aldo-keto reductase family 1 member A1)
- CDKN2D (cyclin dependent kinase inhibitor 2D)
- MPIG6B (megakaryocyte and platelet inhibitory receptor G6b)
- ASMTL-AS1 (ASMTL antisense RNA 1)
- CDC42 (cell division cycle 42)
- CTBS (chitobiase)
- DTNA (dystrobrevin alpha)
- CREBL2 (cAMP responsive element binding protein like 2)
- CACNA1C (calcium voltage-gated channel subunit alpha1 C)
- BHLHE40 (basic helix-loop-helix family member e40)
- ACSBG1 (acyl-CoA synthetase bubblegum family member 1)
- NRG1 (neuregulin 1)
- ATRAID (all-trans retinoic acid induced differentiation factor)
- CDC40 (cell division cycle 40)
- CTTN (cortactin)
- PIGB (phosphatidylinositol glycan anchor biosynthesis class B)
- EIF5B (eukaryotic translation initiation factor 5B)
- CTSB (cathepsin B)
- CDK19 (cyclin dependent kinase 19)
- EDEM3 (ER degradation enhancing alpha-mannosidase like protein 3)
- CYP2A6 (cytochrome P450 family 2 subfamily A member 6)
- BCLAF1 (BCL2 associated transcription factor 1)
- CDK17 (cyclin dependent kinase 17)
- NALF1 (NALCN channel auxiliary factor 1)
- AIMP2 (aminoacyl tRNA synthetase complex interacting multifunctional protein 2)
- CDC20 (cell division cycle 20)
- PLEKHH3 (pleckstrin homology, MyTH4 and FERM domain containing H3)
- ANXA11 (annexin A11)
- ISG20 (interferon stimulated exonuclease gene 20)
- CHRNA4 (cholinergic receptor nicotinic alpha 4 subunit)
- OXCT1 (3-oxoacid CoA-transferase 1)
- CD44 (CD44 molecule (IN blood group))
- DRAM1 (DNA damage regulated autophagy modulator 1)
- PPP1R3A (protein phosphatase 1 regulatory subunit 3A)

Down-regulated or lower (127):
- AASDHPPT (aminoadipate-semialdehyde dehydrogenase-phosphopantetheinyl transferase)
- ACOX1 (acyl-CoA oxidase 1)
- ACTB (actin beta)
- ACTL7A (actin like 7A)
- ACTN2 (actinin alpha 2)
- ADAMTS7 (ADAM metallopeptidase with thrombospondin type 1 motif 7)
- ADGRG1 (adhesion G protein-coupled receptor G1)
- ADRB1 (adrenoceptor beta 1)
- AKAP13 (A-kinase anchoring protein 13)
- ALDH3B1 (aldehyde dehydrogenase 3 family member B1)
- ALDOC (aldolase, fructose-bisphosphate C)
- AMD1 (adenosylmethionine decarboxylase 1)
- ANK1 (ankyrin 1)
- ANKRD13C-DT (ANKRD13C divergent transcript)
- ANKRD2 (ankyrin repeat domain 2)
- ANXA3 (annexin A3)
- ARHGAP35 (Rho GTPase activating protein 35)
- ARID5B (AT-rich interaction domain 5B)
- ASGR2 (asialoglycoprotein receptor 2)
- ATP1A1 (ATPase Na+/K+ transporting subunit alpha 1)
- ATP2A3 (ATPase sarcoplasmic/endoplasmic reticulum Ca2+ transporting 3)
- ATP5PF (ATP synthase peripheral stalk subunit F6)
- ATP8B4 (ATPase phospholipid transporting 8B4 (putative))
- AUP1 (AUP1 lipid droplet regulating VLDL assembly factor)
- BBLN (bublin coiled coil protein)
- BCAR3 (BCAR3 adaptor protein, NSP family member)
- BCL6 (BCL6 transcription repressor)
- CALCRL (calcitonin receptor like receptor)
- CALML3 (calmodulin like 3)
- CALU (calumenin)
- CASKIN2 (CASK interacting protein 2)
- CD3G (CD3 gamma subunit of T-cell receptor complex)
- CD4 (CD4 molecule)
- CD58 (CD58 molecule)
- CD6 (CD6 molecule)
- CD81 (CD81 molecule)
- CDHR5 (cadherin related family member 5)
- CDK16 (cyclin dependent kinase 16)
- CDK4 (cyclin dependent kinase 4)
- CES3 (carboxylesterase 3)
- CHRNA5 (cholinergic receptor nicotinic alpha 5 subunit)
- CLEC5A (C-type lectin domain containing 5A)
- CLN3 (CLN3 lysosomal/endosomal transmembrane protein, battenin)
- CLOCK (clock circadian regulator)
- CNOT4 (CCR4-NOT transcription complex subunit 4)
- COCH (cochlin)
- COL4A6 (collagen type IV alpha 6 chain)
- COMT (catechol-O-methyltransferase)
- COPB2 (coat protein complex I subunit beta 2)
- COX11 (cytochrome c oxidase copper chaperone COX11)
- CREBBP (CREB binding lysine acetyltransferase)
- CRK (CRK proto-oncogene, adaptor protein)
- CSGALNACT2 (chondroitin sulfate N-acetylgalactosaminyltransferase 2)
- CSNK2A1 (casein kinase 2 alpha 1)
- CUL5 (cullin 5)
- CYLC1 (cylicin 1)
- DCAKD (dephospho-CoA kinase domain containing)
- DDX27 (DEAD-box helicase 27)
- DECR1 (2,4-dienoyl-CoA reductase 1)
- DGCR6L (DiGeorge syndrome critical region gene 6 like)
- DHX9 (DExH-box helicase 9)
- DNAJA2 (DnaJ heat shock protein family (Hsp40) member A2)
- DUSP3 (dual specificity phosphatase 3)
- EEF1D (eukaryotic translation elongation factor 1 delta)
- EFCAB14 (EF-hand calcium binding domain 14)
- EP300 (EP300 lysine acetyltransferase)
- ERC2-IT1 (ERC2 intronic transcript 1)
- ETF1 (eukaryotic translation termination factor 1)
- EVX1 (even-skipped homeobox 1)
- FASTKD1 (FASTK mitochondrial RNA regulator 1)
- FEZ2 (fasciculation and elongation protein zeta 2)
- FLAD1 (flavin adenine dinucleotide synthetase 1)
- FLJ42627 (uncharacterized LOC645644)
- FN1 (fibronectin 1)
- FOLH1 (folate hydrolase 1)
- GAR1 (GAR1 ribonucleoprotein)
- GPD2 (glycerol-3-phosphate dehydrogenase 2)
- GPLD1 (glycosylphosphatidylinositol specific phospholipase D1)
- GTF2E2 (general transcription factor IIE subunit 2)
- HARS1 (histidyl-tRNA synthetase 1)
- HUNK (hormonally up-regulated Neu-associated kinase)
- HUS1 (HUS1 checkpoint clamp component)
- IFFO1 (intermediate filament family orphan 1)
- IL17RC (interleukin 17 receptor C)
- IMPDH1 (inosine monophosphate dehydrogenase 1)
- IQGAP1 (IQ motif containing GTPase activating protein 1)
- IRF5 (interferon regulatory factor 5)
- KCND3 (potassium voltage-gated channel subfamily D member 3)
- KDM5B (lysine demethylase 5B)
- LRRC41 (leucine rich repeat containing 41)
- LSR (lipolysis stimulated lipoprotein receptor)
- MBTPS1 (membrane bound transcription factor peptidase, site 1)
- MCOLN1 (mucolipin TRP cation channel 1)
- MIIP (migration and invasion inhibitory protein)
- MNAT1 (MNAT1 component of CDK activating kinase)
- MYDGF (myeloid derived growth factor)
- MYL9 (myosin light chain 9)
- NOX4 (NADPH oxidase 4)
- NRIP3 (nuclear receptor interacting protein 3)
- NRP1 (neuropilin 1)
- OGDH (oxoglutarate dehydrogenase)
- PATJ (PATJ crumbs cell polarity complex component)
- PGGHG (protein-glucosylgalactosylhydroxylysine glucosidase)
- PIP4K2B (phosphatidylinositol-5-phosphate 4-kinase type 2 beta)
- POU3F2 (POU class 3 homeobox 2)
- PPIA (peptidylprolyl isomerase A)
- PRKCI (protein kinase C iota)
- PRPH (peripherin)
- RAB27A (RAB27A, member RAS oncogene family)
- RAB5IF (RAB5 interacting factor)
- RALA (RAS like proto-oncogene A)
- RPL39L (ribosomal protein L39 like)
- SYPL1 (synaptophysin like 1)
- SYT13 (synaptotagmin 13)
- TM9SF3 (transmembrane 9 superfamily member 3)
- TMEM267 (transmembrane protein 267)
- TNIP1 (TNFAIP3 interacting protein 1)
- TOPBP1 (DNA topoisomerase II binding protein 1)
- TP53BP1 (tumor protein p53 binding protein 1)
- TPT1P8 (TPT1 pseudogene 8)
- TRPM3 (transient receptor potential cation channel subfamily M member 3)
- WASF3 (WASP family member 3)
- WASHC3 (WASH complex subunit 3)
- WIPF2 (WAS/WASL interacting protein family member 2)
- ZNF132 (zinc finger protein 132)
- ZNF451 (zinc finger protein 451)
- ZNF813 (zinc finger protein 813)
